# PPARD knockdown 96h HEPG2

Organism: Homo sapiens
Source: Enrichr library L1000 Kinase and GPCR Perturbations
Set type: genes differentially expressed after knockdown, knockout, mutation or overexpression of the named gene
Resource: https://clue.io/

Up-regulated or higher (300):
NEUROG3, XYLB, ZBTB14, PCDHGA9, AKAP3, FOXD3, ZFTRAF1, OBSCN, WNT6, MYO7B, HARS2, ASMTL-AS1, XCR1, CPS1-IT1, MYH15, KMT2D, PGK2, EML3, TBX1, CNNM1, HCN4, FAM204A, VENTXP1, THAP3, MTERF4,
TMPRSS5, VPS50, PMFBP1, URB1, NOL10, IGH, HEYL, KCND3, FCGR1A, RXRB, CCDC40, LATS1, KRI1, HECW1, SPACA1, HOXA10, NYX, TRPC5, NEU2, SCAPER, S1PR2, PDCD1, KIF25-AS1, RPL23A, NDUFAF5,
TEF, CACNA1I, SHCBP1L, SLC22A14, CHRNA4, MED31, CACNA1G, KIF25, RBM26, PPAN, GRK4, SAA3P, GPR45, NPY2R, DNAH2, CRTC1, CDH20, VWA7, ULK4, SYCP1, INSL6, H2AC15, ERCC5, CCL24, HSD17B3,
FBXL18, ZNF205-AS1, SPTBN4, EEF1A1, SCRN3, GUCY2F, ZNF839, DIAPH2-AS1, MAPK11, DNMT3L, ZNF221, TSBP1, FAM135A, TNFRSF4, PDE1B, GPR173, KCNV2, LCOR, SLC25A30, GBX1, ADAMTS7, MTNR1B, AGFG2, LOC100129648, MMACHC,
FAM215A, AMELY, ZNF695, RNASEL, POU6F1, DTNB, ADRA2B, DOT1L, NMBR, LOC79999, GPR68, LOC100506571, PCDHB17P, CIB2, PPP1R37, RNF17, PAX3, RPL41, DRICH1, SLC30A4, POM121L2, GPR50, HYDIN, LPCAT3, H4C7,
BRD8, PTTG2, GLRA1, SCAND2P, IFT54, ANKS1B, MAML3, TIAM2, PVT1, OR3A3, PRX, ZNF471, RBMXL2, ELP6, OR2F2, ZKSCAN8, RFX1, KRT84, CYLC1, HS6ST1, SLC4A5, PTPN21, SCLY, LOC440792, CDK20,
OMP, FLJ20712, MMP20, LFNG, IL5RA, ZNF771, SMIM2, MANEA, CCDC82, SLC26A1, PRPS1L1, GPR132, CEP112, ARSD, ZSCAN12, ZNF132, TAF6L, GPT, OR7E24, GJA3, FAM182B, SLCO1A2, ZSWIM1, GDF15, PCDHA6,
SPAM1, GPR12, GPR4, GPR137, FAM66D, ADRA1A, OR10H2, MLLT1, RLBP1, GTF2A1, PDE7B, TTC22, ACHE, TRIM3, KAT2A, H2AC16, GALR2, MKS1, PDIA2, KCNQ4, GJC2, RPS28, AVPR1B, CHRNE, MTOR,
DDX4, SLC66A3, NEU3, TNR, FOXE3, PRKACG, MTNAP1, PCDHGA11, PKDREJ, DCHS2, HS3ST3B1, ZFP2, GJA9, MAU2, DRD2, PRUNE1, TRPC3, LOC441601, RBM48, FAM224A, PRKN, TAOK2, GPR135, ARHGAP33, OR3A2,
YY2, CCDC121, EPHA5, TEX15, PSKH1, TLL2, PSORS1C1, UBE2W, HEXA-AS1, ZFR2, DISC1, AP4M1, HAPLN2, DRD3, ZNF324, PIGB, ANKMY1, DOCK6, GPX5, ADAM20, PDE3A, SLC7A4, LBX1, PIWIL2, LMAN2,
TSSK1B, CCT8L2, S1PR5, RPS10, TGFB3, ZNF391, CDK5R1, CDH9, TAS2R4, ADAM22, BCL2, GDF11, PIK3R4, ATF7IP, RPS18, UBE3B, SLC9A3, SLC25A42, CCDC134, EEF1AKMT2, HOXB8, ARMC9, TMEM94, CEP290, ZNF614,
LPAL2, OSBPL7, PPIA, VN1R1, SLC16A8, ZNF696, KCNH4, WNT2B, H2BC15, CXCL2, RAX, ASIP, P2RX6, ZNF335, ESRRB, NPHP4, PDPN, NFKB2, PLEKHH3, HIC1, OR7A17, PRKCH, GNAT1, MTAP, NOVA2

Down-regulated or lower (300):
ABCC8, ABI2, ACBD3, ACP1, ADAMTS8, ADPRM, AGFG1, ALDH3B1, ANXA7, AP3B1, AP4S1, ARHGEF10L, ARMC8, ASH2L, ASMT, ATF6, ATMIN, BAG5, BLVRA, BNIP3L, BRAF, BRD7P3, BRF2, BRSK2, BTK,
C11orf16, CAMSAP1, CBARP, CCL25, CFDP1, CHMP2B, CHMP4A, CLINT1, CLN8, CLOCK, CNGB3, CNR2, CRX, CTIF, CUL2, DGCR11, DMTN, DNAJB12, DOK2, DPYSL2, DRG1, DUSP12, EDA, EEF1B2, EEF1G,
EIF3A, EIF4E2, EIF4EBP1, EMC3, EMC9, ENOPH1, ERC2-IT1, EXOC6B, FAM186A, FBXO42, FGFR1, FKBP15, FLRT1, FN1, FOXJ2, FOXL1, FOXO3, FZD9, G6PC2, GABBR2, GABRR2, GADD45B, GCC1, GDF5, GFPT1,
GGA2, GOLGA2, GOLGA4, GORASP2, GP6, GPATCH1, GPATCH4, GPR17, GREB1, GTPBP1, GYPA, H4C13, HIF3A, HIPK2, HIVEP3, HOXA3, HOXA4, HTR1A, HUWE1, IDE, IKBKG, IL11, IL1RAPL2, ITGB5, KAT6B,
KAT8, KCNA2, KCNA6, KCNK7, KDELR2, KHDC4, KHDRBS2, KIR2DL2, KIR2DL5A, KIR2DS5, KRABD4, KRT37, KRT8, KSR1, LARGE1, LILRA1, LILRA5, LILRB1, LILRB3, LILRB4, LOC100131298, LOC57399, LOC729164, LONRF3, LRAT,
LRP6, LRRFIP1, LSM1, MADD, MBD2, MED27, MED8, MEPE, MTMR3, MTMR8, MTPAP, NARS1, NAV3, NCOA3, NIPSNAP1, NOS1AP, NOTCH2, NPC1, NPPB, NSD3, NUDT7, NUP54, NUP93, OARD1, OAZ1,
OBP2A, OPA1, OR12D2, OR1A1, OSBPL11, PACC1, PADI4, PAPPA, PAPPA2, PARD3, PCMT1, PCYT1B, PDE1C, PDXK, PGRMC1, PHAF1, PIP4K2B, PITPNB, PKNOX2, PLA2G3, PLAC4, PLCL2, PLEKHM2, PLIN2, PLK3,
PLPBP, PMAIP1, PMF1, POLDIP2, PPARD, PPFIA2, PPIG, PRKCA, PRLR, PRMT8, PRPF38B, PRPF40A, PSG9, PTPN18, PXN, RAB11FIP3, RAB1A, RAB27A, RAB5A, RAE1, RANBP17, RASSF4, RBP3, RGS11, RGS7,
RHD, RIOK3, RIPK2, RNF10, RNF11, RNF8, RPL10A, RPL11, RPL12, RPL13, RPL17, RPL18, RPL19, RPL21, RPL24, RPL29, RPL36A, RPL39, RPL4, RPL5, RPL6, RPLP0, RPS12, RPS13, RPS16,
RPS19, RPS20, RPS27, RPS29, RPS6, RPS7, RPSA, RTCB, RUNDC3A, SDF2, SEC13, SEC23IP, SEC24D, SEC31A, SEMA3B, SENP5, SEPTIN11, SF3B3, SGCA, SIGLEC15, SIRPB1, SLC29A3, SLC66A1, SLC6A5, SMAD2,
SMAD4, SND1-IT1, SNRNP27, SNRPB2, SOX3, SPART, SRP19, SRP72, SSR1, ST8SIA2, STARD8, STK24, STX11, SVEP1, TACR1, TBC1D22B, TBC1D5, TEX13B, TFIP11, TINF2, TMEM238L, TMPRSS15, TNK1, TNKS, TP53BP2,
TPGS2, TPM1, TREX1, TRIM10, TSKU, UBE2D2, UBE2D4, UBN1, UQCR10, USP32, USP49, VAPA, VGLL3, VPS13A, WIPI2, WWP2, XBP1, YES1, YIF1B, YY1, ZC3H15, ZIC4, ZMYM5, ZNF484, ZSCAN16
